Organism: Homo sapiens
Source: Enrichr library LINCS L1000 Chem Pert
Set type: genes differentially expressed after treatment with a drug or compound
Resource: https://clue.io/

Up-regulated or higher (25):
- ADRA1A (adrenoceptor alpha 1A)
- ALDOA (aldolase, fructose-bisphosphate A)
- APOF (apolipoprotein F)
- B3GALT1 (beta-1,3-galactosyltransferase 1)
- BMX (BMX non-receptor tyrosine kinase)
- BSPRY (B-box and SPRY domain containing)
- CALY (calcyon neuron specific vesicular protein)
- CEACAM1 (CEA cell adhesion molecule 1)
- CFLAR (CASP8 and FADD like apoptosis regulator)
- CGGBP1 (CGG triplet repeat binding protein 1)
- CLEC1B (C-type lectin domain family 1 member B)
- CRTC3 (CREB regulated transcription coactivator 3)
- CRY2 (cryptochrome circadian regulator 2)
- DPF2 (double PHD fingers 2)
- FZR1 (fizzy and cell division cycle 20 related 1)
- GM2A (ganglioside GM2 activator)
- H2BC8 (H2B clustered histone 8)
- IGHM (immunoglobulin heavy constant mu)
- IL16 (interleukin 16)
- IMPG1 (interphotoreceptor matrix proteoglycan 1)
- LAMA3 (laminin subunit alpha 3)
- MAP2K6 (mitogen-activated protein kinase kinase 6)
- MELK (maternal embryonic leucine zipper kinase)
- NREP (neuronal regeneration related protein)
- SPICE1 (spindle and centriole associated protein 1)

Down-regulated or lower (69):
GEMIN4, GCG, ZNF132, FAM53B, NPR2, ATXN10, XBP1, TCP11L1, NOTCH1, CPD, AGRN, KRT12, GZMK, C19orf53, DENR, IGFALS, CCKAR, PATJ, ABCA4, ANO10, GRN, CCL18, APC2, KCNJ12, PARD3,
EPS8L2, FLJ42627, DHRS7, ZC3H7B, DFFB, CEP76, ASTE1, PATZ1, SHB, ABCB6, ARHGAP35, ERAL1, HCG4B, RADX, ASPH, PLCE1, COCH, IFRD1, IGF2R, CTDP1, TDRD3, BBLN, KLK13, STAMBP, PRB1,
NR3C1, ZNF804A, SIRT3, HNRNPA3, SOX11, CMAS, BCLAF1, ULK2, EIF3M, GNAT1, C1orf56, KATNA1, KRT13, HNRNPL, AKT1, AASS, PSMC6, DCAF11, GTF2H3

Gene set: CPC001 HA1E 24H-bapta-am-10.0
